Gene list: Roflumilast
Species: Homo sapiens
Database: Enrichr library Proteomics Drug Atlas 2023
Set type: proteins whose abundance changes after treatment with a compound
Resource: https://www.nature.com/articles/s41587-022-01539-0

Up-regulated or higher (149):
- ABCD4 (ATP binding cassette subfamily D member 4)
- ABHD14A (abhydrolase domain containing 14A)
- ABHD3 (abhydrolase domain containing 3, phospholipase)
- ADAMTS7 (ADAM metallopeptidase with thrombospondin type 1 motif 7)
- ADCK1 (aarF domain containing kinase 1)
- ADGRG6 (adhesion G protein-coupled receptor G6)
- AHR (aryl hydrocarbon receptor)
- ALDH3B1 (aldehyde dehydrogenase 3 family member B1)
- ALG10B (ALG10 alpha-1,2-glucosyltransferase B)
- ANK2 (ankyrin 2)
- ANKLE1 (ankyrin repeat and LEM domain containing 1)
- ANKRD2 (ankyrin repeat domain 2)
- APLF (aprataxin and PNKP like factor)
- AREG (amphiregulin)
- ARG2 (arginase 2)
- ASB1 (ankyrin repeat and SOCS box containing 1)
- ASB13 (ankyrin repeat and SOCS box containing 13)
- ATP23 (ATP23 metallopeptidase and ATP synthase assembly factor homolog)
- ATXN1L (ataxin 1 like)
- BACH2 (BACH transcriptional regulator 2)
- BAHCC1 (BAH domain and coiled-coil containing 1)
- BAIAP3 (BAI1 associated protein 3)
- BLOC1S2 (biogenesis of lysosomal organelles complex 1 subunit 2)
- BRD3 (bromodomain containing 3)
- CA8 (carbonic anhydrase 8 (inactive))
- CASP9 (caspase 9)
- CCPG1 (cell cycle progression 1)
- CD320 (CD320 molecule)
- CD55 (CD55 molecule (Cromer blood group))
- CDCA3 (cell division cycle associated 3)
- CDK18 (cyclin dependent kinase 18)
- CFAP410 (cilia and flagella associated protein 410)
- CHMP1B (charged multivesicular body protein 1B)
- CHRD (chordin)
- CMC4 (C-X9-C motif containing 4)
- CMIP (c-Maf inducing protein)
- CNTLN (centlein)
- COA4 (cytochrome c oxidase assembly factor 4 homolog)
- CPE (carboxypeptidase E)
- CRYM (crystallin mu)
- CTH (cystathionine gamma-lyase)
- CYP24A1 (cytochrome P450 family 24 subfamily A member 1)
- DDX60L (DExD/H-box 60 like)
- DENND4B (DENN domain containing 4B)
- DENND5B (DENN domain containing 5B)
- DERPC (DERPC proline and glycine rich nuclear protein)
- DHRS3 (dehydrogenase/reductase 3)
- DHTKD1 (dehydrogenase E1 and transketolase domain containing 1)
- ERBB3 (erb-b2 receptor tyrosine kinase 3)
- F8 (coagulation factor VIII)
- FAM171A2 (family with sequence similarity 171 member A2)
- FOXC1 (forkhead box C1)
- FTL (ferritin light chain)
- FXN (frataxin)
- GALNT18 (polypeptide N-acetylgalactosaminyltransferase 18)
- GDF15 (growth differentiation factor 15)
- GRAMD4 (GRAM domain containing 4)
- GRHL1 (grainyhead like transcription factor 1)
- HOXA10 (homeobox A10)
- HSPG2 (heparan sulfate proteoglycan 2)
- IFI30 (IFI30 lysosomal thiol reductase)
- IFIT1 (interferon induced protein with tetratricopeptide repeats 1)
- IFIT3 (interferon induced protein with tetratricopeptide repeats 3)
- IFT70B (intraflagellar transport 70B)
- IRAK2 (interleukin 1 receptor associated kinase 2)
- ISG15 (ISG15 ubiquitin like modifier)
- KLHL17 (kelch like family member 17)
- KLHL22 (kelch like family member 22)
- KMT2B (lysine methyltransferase 2B)
- KYAT1 (kynurenine aminotransferase 1)
- LCORL (ligand dependent nuclear receptor corepressor like)
- MAN1A1 (mannosidase alpha class 1A member 1)
- MAP1A (microtubule associated protein 1A)
- MEGF6 (multiple EGF like domains 6)
- MINDY2 (MINDY lysine 48 deubiquitinase 2)
- MKNK2 (MAPK interacting serine/threonine kinase 2)
- MYL3 (myosin light chain 3)
- NEBL (nebulette)
- NHS (NHS actin remodeling regulator)
- NPDC1 (neural proliferation, differentiation and control 1)
- NR1D2 (nuclear receptor subfamily 1 group D member 2)
- NR3C1 (nuclear receptor subfamily 3 group C member 1)
- NR4A1 (nuclear receptor subfamily 4 group A member 1)
- NRIP1 (nuclear receptor interacting protein 1)
- NUDT18 (nudix hydrolase 18)
- NUDT7 (nudix hydrolase 7)
- OASL (2'-5'-oligoadenylate synthetase like)
- OTX1 (orthodenticle homeobox 1)
- PAFAH1B2 (platelet activating factor acetylhydrolase 1b catalytic subunit 2)
- PCLO (piccolo presynaptic cytomatrix protein)
- PDE7A (phosphodiesterase 7A)
- PDIK1L (PDLIM1 interacting kinase 1 like)
- PDLIM3 (PDZ and LIM domain 3)
- PHF1 (PHD finger protein 1)
- PHLDA3 (pleckstrin homology like domain family A member 3)
- PHLDB3 (pleckstrin homology like domain family B member 3)
- PIP (prolactin induced protein)
- PLD6 (phospholipase D family member 6)
- PLEKHA2 (pleckstrin homology domain containing A2)
- PLPP3 (phospholipid phosphatase 3)
- PPCDC (phosphopantothenoylcysteine decarboxylase)
- PREX1 (phosphatidylinositol-3,4,5-trisphosphate dependent Rac exchange factor 1)
- PSMB10 (proteasome 20S subunit beta 10)
- PTGES (prostaglandin E synthase)
- RBM47 (RNA binding motif protein 47)
- RCAN1 (regulator of calcineurin 1)
- REEP4 (receptor accessory protein 4)
- RNF19B (ring finger protein 19B)
- RREB1 (ras responsive element binding protein 1)
- SBSN (suprabasin)
- SEMA3B (semaphorin 3B)
- SEMA3C (semaphorin 3C)
- SLC16A10 (solute carrier family 16 member 10)
- SMTN (smoothelin)
- STK40 (serine/threonine kinase 40)
- SUOX (sulfite oxidase)
- SVIP (small VCP interacting protein)
- SYTL2 (synaptotagmin like 2)
- TBX3 (T-box transcription factor 3)
- TEN1 (TEN1 subunit of CST complex)
- TFPI (tissue factor pathway inhibitor)
- TJP3 (tight junction protein 3)
- TMEM131L (transmembrane 131 like)
- TMT1A (thiol methyltransferase 1A)
- TPPP (tubulin polymerization promoting protein)
- TRIM39 (tripartite motif containing 39)
- TRIM9 (tripartite motif containing 9)
- TRMO (tRNA methyltransferase O)
- TSC22D4 (TSC22 domain family member 4)
- TUB (TUB bipartite transcription factor)
- TUSC2 (tumor suppressor 2, mitochondrial calcium regulator)
- TYSND1 (trypsin like peroxisomal matrix peptidase 1)
- USP20 (ubiquitin specific peptidase 20)
- VWA1 (von Willebrand factor A domain containing 1)
- VWA5A (von Willebrand factor A domain containing 5A)
- WDR19 (WD repeat domain 19)
- WDR5B (WD repeat domain 5B)
- WHAMM (WASP homolog associated with actin, golgi membranes and microtubules)
- WIPI1 (WD repeat domain, phosphoinositide interacting 1)
- YAE1 (YAE1 maturation factor of ABCE1)
- ZBTB38 (zinc finger and BTB domain containing 38)
- ZC3H6 (zinc finger CCCH-type containing 6)
- ZCCHC10 (zinc finger CCHC-type containing 10)
- ZCCHC24 (zinc finger CCHC-type containing 24)
- ZNF100 (zinc finger protein 100)
- ZNF226 (zinc finger protein 226)
- ZNF503 (zinc finger protein 503)
- ZNF611 (zinc finger protein 611)
- ZNF700 (zinc finger protein 700)

Down-regulated or lower (146):
- TRIB3 (tribbles pseudokinase 3)
- ZBTB20 (zinc finger and BTB domain containing 20)
- H1-0 (H1.0 linker histone)
- ZNF600 (zinc finger protein 600)
- GAS6 (growth arrest specific 6)
- ZFP36L1 (ZFP36 like 1 zinc finger CCCH-type)
- PET100 (PET100 cytochrome c oxidase chaperone)
- ZNF142 (zinc finger protein 142)
- IER2 (immediate early response 2)
- ARHGAP29 (Rho GTPase activating protein 29)
- COPS4 (COP9 signalosome subunit 4)
- SLC23A2 (solute carrier family 23 member 2)
- TNNI3 (troponin I3, cardiac type)
- B4GALT5 (beta-1,4-galactosyltransferase 5)
- NRP1 (neuropilin 1)
- ERRFI1 (ERBB receptor feedback inhibitor 1)
- TOR3A (torsin family 3 member A)
- MGLL (monoglyceride lipase)
- PLAUR (plasminogen activator, urokinase receptor)
- GLI2 (GLI family zinc finger 2)
- ANO1 (anoctamin 1)
- ZNF567 (zinc finger protein 567)
- JUNB (JunB proto-oncogene, AP-1 transcription factor subunit)
- ANKRD13B (ankyrin repeat domain 13B)
- GALNT5 (polypeptide N-acetylgalactosaminyltransferase 5)
- CR2 (complement C3d receptor 2)
- ALG3 (ALG3 alpha-1,3- mannosyltransferase)
- FOSL1 (FOS like 1, AP-1 transcription factor subunit)
- BNIP2 (BCL2 interacting protein 2)
- NEDD8 (NEDD8 ubiquitin like modifier)
- COL17A1 (collagen type XVII alpha 1 chain)
- ABLIM3 (actin binding LIM protein family member 3)
- HERPUD1 (homocysteine inducible ER protein with ubiquitin like domain 1)
- SPRY4 (sprouty RTK signaling antagonist 4)
- CRTC2 (CREB regulated transcription coactivator 2)
- ZNF576 (zinc finger protein 576)
- KCNN4 (potassium calcium-activated channel subfamily N member 4)
- SLC66A2 (solute carrier family 66 member 2)
- HMGA1 (high mobility group AT-hook 1)
- RPLP1 (ribosomal protein lateral stalk subunit P1)
- RAB11FIP4 (RAB11 family interacting protein 4)
- BCL2L1 (BCL2 like 1)
- H1-5 (H1.5 linker histone, cluster member)
- HMGN4 (high mobility group nucleosomal binding domain 4)
- BCAR3 (BCAR3 adaptor protein, NSP family member)
- ARL13B (ARF like GTPase 13B)
- ADAM19 (ADAM metallopeptidase domain 19)
- HGH1 (HGH1 cochaperone)
- TOX2 (TOX high mobility group box family member 2)
- TSTD1 (thiosulfate sulfurtransferase like domain containing 1)
- AEN (apoptosis enhancing nuclease)
- XIRP1 (xin actin binding repeat containing 1)
- LAMC2 (laminin subunit gamma 2)
- COL7A1 (collagen type VII alpha 1 chain)
- SLC38A2 (solute carrier family 38 member 2)
- DOHH (deoxyhypusine hydroxylase)
- TSPAN5 (tetraspanin 5)
- CST6 (cystatin E/M)
- SOCS2 (suppressor of cytokine signaling 2)
- SET (SET nuclear proto-oncogene)
- MICAL2 (microtubule associated monooxygenase, calponin and LIM domain containing 2)
- ZNF354A (zinc finger protein 354A)
- ATP6V0D1 (ATPase H+ transporting V0 subunit d1)
- PRMT6 (protein arginine methyltransferase 6)
- C1D (C1D nuclear receptor corepressor)
- METRNL (meteorin like, glial cell differentiation regulator)
- FAM219B (family with sequence similarity 219 member B)
- CDC37L1 (cell division cycle 37 like 1, HSP90 cochaperone)
- CCND3 (cyclin D3)
- HDAC7 (histone deacetylase 7)
- CMC1 (C-X9-C motif containing 1)
- DUSP6 (dual specificity phosphatase 6)
- GPATCH4 (G-patch domain containing 4 (gene/pseudogene))
- WNT16 (Wnt family member 16)
- SRGAP3 (SLIT-ROBO Rho GTPase activating protein 3)
- TMEM64 (transmembrane protein 64)
- PDE4B (phosphodiesterase 4B)
- CHN1 (chimerin 1)
- CRIM1 (cysteine rich transmembrane BMP regulator 1)
- SERPINE1 (serpin family E member 1)
- H1-3 (H1.3 linker histone, cluster member)
- CDC42EP3 (CDC42 effector protein 3)
- SLC25A26 (solute carrier family 25 member 26)
- PGLS (6-phosphogluconolactonase)
- PPP1R15A (protein phosphatase 1 regulatory subunit 15A)
- FAM133B (family with sequence similarity 133 member B)
- SCAF1 (SR-related CTD associated factor 1)
- AXL (AXL receptor tyrosine kinase)
- SESN2 (sestrin 2)
- KCTD6 (potassium channel tetramerization domain containing 6)
- NAV3 (neuron navigator 3)
- FAU (FAU ubiquitin like and ribosomal protein S30 fusion)
- RARA (retinoic acid receptor alpha)
- RBPJL (recombination signal binding protein for immunoglobulin kappa J region like)
- CAV1 (caveolin 1)
- ODF2L (outer dense fiber of sperm tails 2 like)
- IL13RA1 (interleukin 13 receptor subunit alpha 1)
- ZNF3 (zinc finger protein 3)
- ZCCHC17 (zinc finger CCHC-type containing 17)
- FAM86B2 (family with sequence similarity 86 member B2)
- H1-4 (H1.4 linker histone, cluster member)
- PRDM4 (PR/SET domain 4)
- DEPDC7 (DEP domain containing 7)
- NKAP (NFKB activating protein)
- HMGA2 (high mobility group AT-hook 2)
- POF1B (POF1B actin binding protein)
- F3 (coagulation factor III, tissue factor)
- COPZ1 (coat protein complex I subunit zeta 1)
- NEK3 (NIMA related kinase 3)
- TIAM1 (TIAM Rac1 associated GEF 1)
- RHOBTB3 (Rho related BTB domain containing 3)
- EIF3K (eukaryotic translation initiation factor 3 subunit K)
- TNFRSF10D (TNF receptor superfamily member 10d)
- RUNX1 (RUNX family transcription factor 1)
- TNFRSF10B (TNF receptor superfamily member 10b)
- SSH1 (slingshot protein phosphatase 1)
- PIAS3 (protein inhibitor of activated STAT 3)
- BSN (bassoon presynaptic cytomatrix protein)
- SEMA7A (semaphorin 7A (JohnMiltonHagen blood group))
- NKAPD1 (NKAP domain containing 1)
- ALOXE3 (arachidonate epidermal lipoxygenase 3)
- HRH1 (histamine receptor H1)
- KCTD20 (potassium channel tetramerization domain containing 20)
- ABHD15 (abhydrolase domain containing 15)
- CHST7 (carbohydrate sulfotransferase 7)
- SLC20A1 (solute carrier family 20 member 1)
- ARL6IP4 (ARF like GTPase 6 interacting protein 4)
- ENC1 (ectodermal-neural cortex 1)
- PXN (paxillin)
- ITGA6 (integrin subunit alpha 6)
- TRIB1 (tribbles pseudokinase 1)
- BMP8A (bone morphogenetic protein 8a)
- CPA4 (carboxypeptidase A4)
- TRIM23 (tripartite motif containing 23)
- ERICH5 (glutamate rich 5)
- BTBD7 (BTB domain containing 7)
- ZNF174 (zinc finger protein 174)
- ARL4D (ARF like GTPase 4D)
- ANKRD10 (ankyrin repeat domain 10)
- SYNE4 (spectrin repeat containing nuclear envelope family member 4)
- AGPAT4 (1-acylglycerol-3-phosphate O-acyltransferase 4)
- JAG1 (jagged canonical Notch ligand 1)
- GLMP (glycosylated lysosomal membrane protein)
- ADGRF1 (adhesion G protein-coupled receptor F1)
- EYS (EGF-like photoreceptor maintenance factor)
- SATB1 (SATB homeobox 1)
